14d CPM
Rattus norvegicus, Enrichr library TG GATES 2020

Set type: genes differentially expressed in rat or human cells and tissues after a compound
Resource: https://toxico.nibiohn.go.jp/english/

Genes (67):
Elovl5, Hsd17b6, Inhbc, Slc4a4, Srxn1, Psma7, Atp1a1, Ccl11, Cib2, Bdh2, Tmem164, Farp2, Gnl2, Ppp5c, Slc10a2, C5h1orf122, Rad23b, Cxcl13, Olr59, Dnajb9, Creld2, Atf5, Rgs16, Ptprk, Sult1c2a,
Arl16, Nat8, Golt1a, Mtmr7, Aldh1a1, RPS4L, Pter, Tef, Dhrs7, Ugt2b1, Obp3, Aldh1a7, Pds5b, Pdia5, NUDT10, Fzd1, Sult2a6, Dock11, Usf2, Atxn1l, Pkib, G0s2, Slc3a1, Cyp3a23-3a1, Cabcoco1,
Slco1a4, Zfp729, Cd14, Akr1d1, Cyp3a9, Cdc42ep3, Gsta3, Mmgt1, Hyls1, Trak2, Ppp3r1, Ifi44, Akip1, Cyp17a1, Brd10, Poteml2, Crem
